Organism: Homo sapiens
Source: Harmonizome dataset Tahoe Therapeutics Tahoe 100M Perturbation Atlas
Set type: drug perturbation
Association: gene-drug perturbation associations by differential expression of gene following drug perturbation
Measurement: gene expression by RNA-seq

Increased expression (100):
- ENO1 (enolase 1)
- HSP90AB1 (heat shock protein 90 alpha family class B member 1)
- P4HB (prolyl 4-hydroxylase subunit beta)
- SLC2A3 (solute carrier family 2 member 3)
- AHNAK (AHNAK nucleoprotein)
- LDHA (lactate dehydrogenase A)
- ERRFI1 (ERBB receptor feedback inhibitor 1)
- GBE1 (1,4-alpha-glucan branching enzyme 1)
- P4HA1 (prolyl 4-hydroxylase subunit alpha 1)
- DSCAM (DS cell adhesion molecule)
- MYH9 (myosin heavy chain 9)
- NDRG1 (N-myc downstream regulated 1)
- EZR (ezrin)
- TOP2A (DNA topoisomerase II alpha)
- PTMA (prothymosin alpha)
- HSP90B1 (heat shock protein 90 beta family member 1)
- APLP2 (amyloid beta precursor like protein 2)
- PLOD2 (procollagen-lysine,2-oxoglutarate 5-dioxygenase 2)
- ASPH (aspartate beta-hydroxylase)
- EEF1A1 (eukaryotic translation elongation factor 1 alpha 1)
- VEGFA (vascular endothelial growth factor A)
- MKI67 (marker of proliferation Ki-67)
- PABPC1 (poly(A) binding protein cytoplasmic 1)
- TBC1D22A (TBC1 domain family member 22A)
- PPP1R15A (protein phosphatase 1 regulatory subunit 15A)
- UBC (ubiquitin C)
- BNIP3L (BCL2 interacting protein 3 like)
- ZNF638 (zinc finger protein 638)
- KTN1 (kinectin 1)
- RPL3 (ribosomal protein L3)
- DSPP (dentin sialophosphoprotein)
- CSDE1 (cold shock domain containing E1)
- FAT1 (FAT atypical cadherin 1)
- CANX (calnexin)
- SRRM2 (serine/arginine repetitive matrix 2)
- MCL1 (MCL1 apoptosis regulator, BCL2 family member)
- MYOF (myoferlin)
- PGK1 (phosphoglycerate kinase 1)
- PKM (pyruvate kinase M1/2)
- EEF2 (eukaryotic translation elongation factor 2)
- HNRNPA2B1 (heterogeneous nuclear ribonucleoprotein A2/B1)
- NPM1 (nucleophosmin 1)
- HMGB2 (high mobility group box 2)
- HNRNPU (heterogeneous nuclear ribonucleoprotein U)
- TPM3 (tropomyosin 3)
- SLC38A2 (solute carrier family 38 member 2)
- UACA (uveal autoantigen with coiled-coil domains and ankyrin repeats)
- UBA6 (ubiquitin like modifier activating enzyme 6)
- EIF4G2 (eukaryotic translation initiation factor 4 gamma 2)
- ESYT2 (extended synaptotagmin 2)
- ANKRD11 (ankyrin repeat domain 11)
- KMT2C (lysine methyltransferase 2C)
- PCM1 (pericentriolar material 1)
- VMP1 (vacuole membrane protein 1)
- TMF1 (TATA element modulatory factor 1)
- YEATS2 (YEATS domain containing 2)
- HELZ (helicase with zinc finger)
- DNAJC5 (DnaJ heat shock protein family (Hsp40) member C5)
- GOLGA4 (golgin A4)
- POTEF (POTE ankyrin domain family member F)
- CTBP2 (C-terminal binding protein 2)
- CENPF (centromere protein F)
- SERPINB1 (serpin family B member 1)
- PCBP2 (poly(rC) binding protein 2)
- PRELID2 (PRELI domain containing 2)
- PATJ (PATJ crumbs cell polarity complex component)
- RBPJ (recombination signal binding protein for immunoglobulin kappa J region)
- YTHDC1 (YTH N6-methyladenosine RNA binding protein C1)
- ZNF654 (zinc finger protein 654)
- WSB1 (WD repeat and SOCS box containing 1)
- FOXO3 (forkhead box O3)
- PICALM (phosphatidylinositol binding clathrin assembly protein)
- BRD2 (bromodomain containing 2)
- GOLGB1 (golgin B1)
- DDIT4 (DNA damage inducible transcript 4)
- CSNK1A1 (casein kinase 1 alpha 1)
- ARL6IP1 (ARL6 interacting reticulophagy regulator 1)
- SRRM1 (serine and arginine repetitive matrix 1)
- AKAP13 (A-kinase anchoring protein 13)
- SUCO (SUN domain containing ossification factor)
- FNIP1 (folliculin interacting protein 1)
- FLNB (filamin B)
- HIVEP2 (HIVEP zinc finger 2)
- MACF1 (microtubule actin crosslinking factor 1)
- OGA (O-GlcNAcase)
- SET (SET nuclear proto-oncogene)
- PRRC2C (proline rich coiled-coil 2C)
- ZNF292 (zinc finger protein 292)
- PLAUR (plasminogen activator, urokinase receptor)
- TRIO (trio Rho guanine nucleotide exchange factor)
- PFKP (phosphofructokinase, platelet)
- KDM2A (lysine demethylase 2A)
- GPBP1 (GC-rich promoter binding protein 1)
- BIRC6 (baculoviral IAP repeat containing 6)
- SPTBN1 (spectrin beta, non-erythrocytic 1)
- DLG1 (discs large MAGUK scaffold protein 1)
- KDM4C (lysine demethylase 4C)
- SEPTIN7 (septin 7)
- CORO1C (coronin 1C)
- HUWE1 (HECT, UBA and WWE domain containing E3 ubiquitin protein ligase 1)

Decreased expression (100):
RPL35A HSPA5 TMSB10 TPT1 RPS21 RPS19 RPL37A RPS6 RPL34 RPL11 RPLP1 RPLP0 RPS15 RPS24 RPL36 RPS16 RPL9 RPS20 RPL23 HNRNPH1 RPL38 RPS27A FHIT RPS28 RPLP2
RPL26 RPS8 SRP72 ZBTB20 RPL27 RPS23 AGPAT3 RRBP1 ZC3H12B TUBB4B RPL30 RPS10 RPL12 SLC7A11 EEF1D RPL32 HMGA1 RPS25 GNAS PPP2CA PRDX1 HOXB3 LARP1B RPL28 FAF1
EWSR1 WWOX GNB1 SAP18 RPL8 RPL27A ZFAND3 RPL17-C18orf32 SRSF6 COXFA4 HDAC8 RPL7 SREK1 NACA HMGB1 SLC25A5 PHF14 TMED2 PTPRK RBM3 RPS29 HIBCH VWA8 CUL1 MACROH2A1
COPB2 MANF TFRC BBS9 ITFG1 HLA-B ZNF33A GSTP1 GALK2 RSL24D1 EIF4H FGFRL1 ELP4 SMIM14 POLR2A SSB IZUMO1 RNF216 HLCS RPL36AL RPL31 TEX14 TOMM7 PPP6R2 ERCC6L2

Set: L-Eflornithine (monohydrochloride)_HCT15
L-Eflornithine (monohydrochloride) perturbation in HCT15 cell line (Tahoe Therapeutics)
